# Flumatinib (mesylate)_SW480

Organism: Homo sapiens
Source: Harmonizome dataset Tahoe Therapeutics Tahoe 100M Perturbation Atlas
Set type: drug perturbation
Association: gene-drug perturbation associations by differential expression of gene following drug perturbation
Measurement: gene expression by RNA-seq

Flumatinib (mesylate) perturbation in SW480 cell line (Tahoe Therapeutics)

Increased expression (100):
- MYH9 (myosin heavy chain 9)
- GBE1 (1,4-alpha-glucan branching enzyme 1)
- HSP90AB1 (heat shock protein 90 alpha family class B member 1)
- PGK1 (phosphoglycerate kinase 1)
- SLC2A3 (solute carrier family 2 member 3)
- ESYT2 (extended synaptotagmin 2)
- HSP90B1 (heat shock protein 90 beta family member 1)
- PLEC (plectin)
- PDGFA (platelet derived growth factor subunit A)
- HNRNPA1 (heterogeneous nuclear ribonucleoprotein A1)
- ANLN (anillin, actin binding protein)
- KRT18 (keratin 18)
- SLC2A1 (solute carrier family 2 member 1)
- MGAT5 (alpha-1,6-mannosylglycoprotein 6-beta-N-acetylglucosaminyltransferase)
- NPM1 (nucleophosmin 1)
- DSPP (dentin sialophosphoprotein)
- PPFIBP1 (PPFIB scaffold protein 1)
- P4HA1 (prolyl 4-hydroxylase subunit alpha 1)
- ENO1 (enolase 1)
- KMT2E (lysine methyltransferase 2E (inactive))
- ZNF292 (zinc finger protein 292)
- MACF1 (microtubule actin crosslinking factor 1)
- ITGA6 (integrin subunit alpha 6)
- SET (SET nuclear proto-oncogene)
- UBA6 (ubiquitin like modifier activating enzyme 6)
- KRT8 (keratin 8)
- EEF2 (eukaryotic translation elongation factor 2)
- ERRFI1 (ERBB receptor feedback inhibitor 1)
- NFAT5 (nuclear factor of activated T cells 5)
- HSPA8 (heat shock protein family A (Hsp70) member 8)
- ARGLU1 (arginine and glutamate rich 1)
- HSP90AA1 (heat shock protein 90 alpha family class A member 1)
- GOLGA4 (golgin A4)
- KMT2C (lysine methyltransferase 2C)
- KDM3A (lysine demethylase 3A)
- HNRNPA2B1 (heterogeneous nuclear ribonucleoprotein A2/B1)
- DDIT4 (DNA damage inducible transcript 4)
- RPL3 (ribosomal protein L3)
- ARHGEF12 (Rho guanine nucleotide exchange factor 12)
- HELZ (helicase with zinc finger)
- NUP58 (nucleoporin 58)
- YWHAZ (tyrosine 3-monooxygenase/tryptophan 5-monooxygenase activation protein zeta)
- USP9X (ubiquitin specific peptidase 9 X-linked)
- SRRM2 (serine/arginine repetitive matrix 2)
- LDHA (lactate dehydrogenase A)
- KIZ (kizuna centrosomal protein)
- BNIP3L (BCL2 interacting protein 3 like)
- ASPH (aspartate beta-hydroxylase)
- SPTBN1 (spectrin beta, non-erythrocytic 1)
- ASAP2 (ArfGAP with SH3 domain, ankyrin repeat and PH domain 2)
- TOP2A (DNA topoisomerase II alpha)
- ETNK1 (ethanolamine kinase 1)
- LUC7L3 (LUC7 like 3 pre-mRNA splicing factor)
- FNIP1 (folliculin interacting protein 1)
- YEATS2 (YEATS domain containing 2)
- FYN (FYN proto-oncogene, Src family tyrosine kinase)
- PPP1R15A (protein phosphatase 1 regulatory subunit 15A)
- ITPRID2 (ITPR interacting domain containing 2)
- PKM (pyruvate kinase M1/2)
- XPO1 (exportin 1)
- OGA (O-GlcNAcase)
- AKAP12 (A-kinase anchoring protein 12)
- TMF1 (TATA element modulatory factor 1)
- PRPF8 (pre-mRNA processing factor 8)
- ERO1A (endoplasmic reticulum oxidoreductase 1 alpha)
- COPA (coat protein complex I subunit alpha)
- MKI67 (marker of proliferation Ki-67)
- SPAG9 (sperm associated antigen 9)
- INSIG2 (insulin induced gene 2)
- BIRC6 (baculoviral IAP repeat containing 6)
- TEAD1 (TEA domain transcription factor 1)
- SF3B1 (splicing factor 3b subunit 1)
- FHIP1A (FHF complex subunit HOOK interacting protein 1A)
- RBM26 (RNA binding motif protein 26)
- ABHD2 (abhydrolase domain containing 2, acylglycerol lipase)
- AFDN (afadin, adherens junction formation factor)
- MSN (moesin)
- BRWD3 (bromodomain and WD repeat domain containing 3)
- DCBLD2 (discoidin, CUB and LCCL domain containing 2)
- PRELID2 (PRELI domain containing 2)
- TPM3 (tropomyosin 3)
- HUWE1 (HECT, UBA and WWE domain containing E3 ubiquitin protein ligase 1)
- TM9SF2 (transmembrane 9 superfamily member 2)
- PABPC1 (poly(A) binding protein cytoplasmic 1)
- ADAM17 (ADAM metallopeptidase domain 17)
- OSBPL3 (oxysterol binding protein like 3)
- FLNA (filamin A)
- USP34 (ubiquitin specific peptidase 34)
- LRCH1 (leucine rich repeats and calponin homology domain containing 1)
- TAF15 (TATA-box binding protein associated factor 15)
- SPTAN1 (spectrin alpha, non-erythrocytic 1)
- RPL4 (ribosomal protein L4)
- ZNF638 (zinc finger protein 638)
- TPI1 (triosephosphate isomerase 1)
- NCKAP1 (NCK associated protein 1)
- DIAPH3 (diaphanous related formin 3)
- PTPRJ (protein tyrosine phosphatase receptor type J)
- EIF4B (eukaryotic translation initiation factor 4B)
- KDM6A (lysine demethylase 6A)
- ITGB1 (integrin subunit beta 1)

Decreased expression (100):
NKD1 GAPDH SYT1 RPS6 EGR1 TMSB10 RPL35A SNTB1 CDH13 CDK6 IMMP2L RPLP1 CCND1 RPS24 SPATA13 TNS3 GMDS PDE4D MTHFD1L MAML2 MT2A POTEF RPS19 LOC102724023 ATP5F1B
HMGB1 RPS23 RPS13 UGGT2 ZBTB20 IARS1 CTDSPL RPS21 GNB1 SKAP1 GRIK5 SLC38A2 ADGRL2 NUDT4 GCLC RPLP2 TRMT11 NPAS2 CMSS1 BCL2L1 HMGA1 TMEM123 MYCBP2 HLCS BCAS3
FTL PHF14 ACTG1 RUNX1 WWOX AK1 PHLDA1 GPHN NOP56 RPL12 RPL38 SMURF2 RPL28 RPS15 FTH1 INTS6 SYK ANKRD28 RPL34 BPTF FUS PTPRK DDX10 TGFBR2 MTAP
RPL32 COBL EIF4G3 SLC7A1 DEK RBMX RPLP0 DNAH14 RABGAP1L AHI1 SOX4 DDX56 FOXQ1 RPL36A H3-3B ESF1 RPS11 ARID1B APBB2 TUBB4B GCC2 CDKAL1 FRMD5 FARP1 TULP4
